Compound: ethosuximide
Species: Homo sapiens
Database: DSigDB
Evidence: expression signature from Connectivity Map microarrays

Down in HL60 cells (194):
ACADM, ACAP2, ACSL1, ACSL3, ADNP, AGL, ANAPC10, APP, ARF4, ARL5A, ARPC2, ATP5PF, ATP6V1C1, BCLAF1, BICD2, BMPR1A, BNIP3, BTF3, BUB3, CBX3, CCDC47, CCNE2, CCT6A, CD164, CD55,
CDKN1B, CDV3, CELF2, CEP170, CEP350, CEP63, CHERP, CHMP5, CLPX, CNIH1, CREBBP, CSGALNACT2, CTR9, CXCL8, CYP1B1, CYTIP, DARS1, DCPH1, DENND4A, DICER1, DMAC2L, EFCAB14, EIF1B, EIF2AK3, EIF3J,
ELK3, FAM3C, FANCL, FAR2, FBXL5, FBXO11, FBXW2, FLI1, FTSJ1, GALNT7, GCSH, GMFB, GRSF1, H2AZ2, H3-3A, H3-3B, H3P6, HMGB2, HMGN4, HNMT, HNRNPA3, HNRNPD, HNRNPDL, HNRNPR, HPS5,
IMPACT, ITGA4, KCTD9, KHDRBS1, KPNA2, LACTB2, LAMP2, LIMS1, LINC00273, LSM14A, LSM5, MAD2L1, MAFF, MAN2A1, MARCHF6, MARCHF7, MARS1, MBNL1, MFF, MICU2, MMADHC, MSH2, MTDH, MTRR, NAP1L1,
NEK2, NRBF2, NXT2, OGFOD3, PCMT1, PDCD2, PFDN4, PGK1, PLA2G4A, PPP1CC, PRELID3B, PRKAR1A, PRNP, PSMD12, PTP4A2, PTPRC, PURA, PYROXD1, RAB4A, RACGAP1, RAD21, RAD23B, RANBP6, RANBP9, RAP1A,
RAP2C, RB1, RBM12, RBPJ, RCN2, RECQL, RGS1, RIOK3, RNF138, RO60, RSL24D1, SACM1L, SARAF, SAT1, SAXO6, SCAF8, SEC24D, SEC63, SELENOF, SERP1, SH3BGRL, SHCBP1, SKIC3, SKP1, SLC16A1,
SLC19A2, SLC35A1, SMAD2, SMARCA2, SMCHD1, SNX2, SORL1, SPHAR, SRP72, STAG2, STK26, STK39, STXBP3, SUCLG2, SYNCRIP, TAX1BP1, TBC1D31, TBPL1, TFB2M, THOC7, TIA1, TM9SF2, TMEM135, TMEM97, TPD52,
TRMT61B, TUBGCP3, U2SURP, UBA3, UBR5, UFL1, USP34, UTP25, WASF1, WDR11, WT1, WTAP, WWP1, XPOT, YME1L1, YTHDF2, ZBTB11, ZNF217, ZZZ3

Up in HL60 cells (1):
CCNJL
